# Transcriptome Analysis 661W Photoreceptor GSE119190 1

Organism: Mus musculus
Source: Enrichr library RNAseq Automatic GEO Signatures Mouse
Set type: genes differentially expressed between conditions of a GEO RNA-seq study

Up-regulated or higher (250):
Aacs, Acly, Acot11, Acsl3, Acss2, Adamts2, Adamts5, Adamts1, Adamts8, Adcy8, Adgrg6, Aff3, Aldh1a7, Aldh3a1, Amph, Aox1, Apod, Apoe, Arhgap24, Arhgap28, Armh4, Arrdc2, Arsa, Atp8b1, BC029214, Bcl6,
Btd, Cadm2, Cbr2, Ccdc28b, Cdkn1c, Cdkn2c, Cdo1, Cemip, Cers4, Ces1a, Chodl, Clcn6, Cmklr1, Col11a1, Col24a1, Col3a1, Col6a5, Colec12, Colgalt2, Cpxm2, Crabp1, Crip1, Csmd3, Ctsd, Cyp26a1,
Cyp51, Dcn, Dhcr24, Dhcr7, Dio2, Dkk3, Dnajb13, Dpp4, Dpt, Draxin, Dvl2, Dync1i1, Ebp, Ecrg4, Edaradd, Elovl6, Entrep1, Eomes, Epb41l4a, Epha7, Ephb3, Erg28, F8, Fabp5, Fads1,
Fads2, Fam222a, Fasn, Fbln5, Fdft1, Fdps, Fgf16, Fgf18, Fgfbp1, Fmo1, Fn3k, Folr1, Fras1, Gabarapl1, Galnt10, Gas6, Ggt7, Glt8d2, Gm10108, GM43738, Gm5937, Gm6166, Gna14, Gng11, Gng8,
Gramd2a, Gstm1, Gxylt2, H1f2, H2bc6, H2bc8, Hexa, Heyl, Hmcn1, Hmgcr, Hmgcs1, Hopx, Hs6st2, Hsd17b11, Hsd17b7, Hvcn1, Icosl, Idh1, Idi1, Ifi30, Igf1, Il31ra, Insig1, Ip6k3, Irs4,
Itga8, Itm2b, Jup, Kcnmb4, Kctd7, L1cam, Ldlr, Lpin1, Lpl, Lrrc75b, Lrrn3, Lss, Mab21l1, Macrod2, Mageb3, Man2b1, Mcoln1, Mest, Mfap2, Mfsd12, Mindy2, Mme, Mn1, Msc, Msmo1,
Mvd, Mvk, Myo16, Nkain3, Nlgn1, Npc2, Npr3, Npy, Nsdhl, Ntng1, Oas1e, Optc, P3h1, Pacsin1, Pamr1, Papln, Papss2, Pcdh10, Pcdhga11, Pcp4, Pcsk9, Pcyt1b, Pcyt2, Pde1a, Phactr1,
Pik3r3, Plcl1, Pld3, Pltp, Plxdc2, Pmvk, Pnpla3, Postn, Ppp1r14c, Prrt4, Ptgds, Rasgrf2, Rdh11, Rerg, Rgs4, Rln1, Rnase4, Rnd3, RP23-145I16.3, Sc5d, Scd1, Scgn, Scx, Serpina3k, Serpina3m,
Serpina3n, Serpinb6c, Serpini1, Sfrp2, Shisa8, Slc1a6, Slc35a2, Acat2, Sobp, Sparc, Spon1, Sprr2k, Sprr3, Spta1, Sqle, Srd5a1, Srebf2, St3gal6, Stard4, Svep1, Tacr1, Tacstd2, Tagln3, Tapbp, Tcn2,
Tecr, Tex15, Tg, Tgtp2, Thbs2, Thy1, Tkt, Tlcd1, Tm7sf2, Tmem215, Tmem38a, Tmem41b, Tmsb15b2, Tmt1a, Trabd2b, Trp53inp2, Tspan13, Utp14b, Vegfd, Vipr2, Vtn, Wscd2, Zfp773, Zfyve26

Down-regulated or lower (250):
2810025M15Rik, Acp6, Acsbg1, Actr2, Adpgk, Afg3l1, Ankrd37, Ankrd40, Areg, Arl4c, Arl5c, AU018091, Bcs1l, Bend6, Bnip1, Ca6, CAAA01093181.2, Carm1, Catip, Ccnd2, Cd53, Cdk18, Cep126, Cfap298, Cfap69,
Cish, Commd1, Coq3, Coxfa4l3, Cpne1, Cpox, Csf2, Csn3, Ctxnd1, Ddi2, Ddx41, Defb28, Dlat, Dnaja3, Dnajc19, Dus2, Dus4l, Dusp9, Eef1a1, Eef1b2, Egln1, Eif2b3, Eif2b5, Eif2s2, Eif4e,
Eif4g3, Eno3, Enthd1, Ero1a, Errfi1, Fam117b, Fam162a, Fam171a1, Fat2, Fblim1, Fer1l6, Fmn1, Fosl2, Foxl1, Foxs1, Fsaf1, Galk1, Gap43, Gars1, Gatc, Ggta1, Git1, Gjb4, Glipr2, Glod4,
Gm11263, Gm12070, Gm13680, Gm14569, Gm15500, Gm15501, Gm15653, Gm15772, Gm2830, Gm4366, Gm5148, Gm5239, Gm5518, Gm5822, Gm6944, Gm8730, Gm9531, Gm9722, Gnpnat1, Gpd2, Gpx4, Hmga1, Hmga1b, Hspa9, Igsf9,
Il1rn, Il34, Impdh2, Impdh2-ps, Ipo5, Ipo7, Itga2, Itpr2, Elk3, Kcnip1, Kcnn4, Kifc3, Klc2, Kng2, Kxd1, Larp1, Lcor, Ldha, Lepr, Lif, Lingo2, Lonp1, Loxl3, Loxl4, Lpp,
Lrp13, Lrrfip1, Lsm12, Lta, Ltbp2, Meiob, Mettl22, Mex3c, Mipep, Mipol1, Mrip-ps, Mrpl15, Naa25, Nars1, Ncs1, Net1, Neurl4, Npl, Nsa2, Oaf, Odaph, Pabpc1, Parvb, Pax5, Pbp2,
Pgk1, Pkp1, Plac1, Plekha5, Pparg, Ppat, Ppp1r1a, Prdx3, Prdx6, Prelid2, Prkg2, Prmt7, Prr32, Prss22, Ptprn, Pus7, Rabepk, Rack1, Rbms1, Rcc2, Rem1, Rgs19, Rin1, Rpl10a, Rpl15,
Rpl17, Rpl17-ps5, Rpl18, Rpl19, Rpl19-ps11, Rpl22, Rpl27, Rpl3, Rpl3-ps1, Rpl30-ps10, Rpl31, Rpl34, Rpl35a, Rpl36a-ps2, Rpl36a, Rpl37rt, Rpl39, Rplp1rt, Rps12, Rps14, Rps15a, Rps18, Rps18-ps6, Rps23, Rps23-ps1,
Rps26-ps1, Rps27a, Rps29, Rps3, Rps4x, Rps5, Rps7, Rps7-ps3, Rrp1b, Runx3, Samd4b, Selenow, Serpinb1b, Aig1, Sh2d1b1, Sh3bp2, Sh3bp5, Sigirr, Siglec1, Slc25a39, Smim3, Sms-ps, Socs2, Spire2, Spred2,
Src, Srp72, Stbd1, Suv39h2, Syt17, Thap12, Timp1, Tmem70, Tmod3, Tnc, Tnfaip2, Tnfrsf11b, Tnk2, Tpd52l1, Traf1, Trub1, Ube2m, Uck2, Ugdh, Usp10, Usp27x, Vasp, Vegfa, Wars1, Zfas1

Study: GSE119190
